# SLC38A5

Organism: Homo sapiens
Source: CM4AI KOLF21J CRISPRi Gene Perturbation Atlas, Harmonizome

Up-regulated genes (234):
ABCA4, ABCD2, ABCG8, ABHD17A, ABRA, ADGRE3, ADTRP, AKR1B15, ALG2, ALOX5AP, AMDHD1, AMER2, ANKRD62, ANXA10, AP3M1, APPL1, ARMC7, ASIC5, AVPR1A, AVPR1B, BLMH, BOD1, BPIFB1, BTNL2, C11orf91,
C1orf105, C20orf202, C2CD4D, C3AR1, C4BPA, CARD16, CCM2, CCR9, CD3G, CD48, CD8A, CDIP1, CELA2A, CES1, CHRNA2, CHRNA7, CLDN16, CLPB, CLPX, COG3, CPA2, CPA4, CRH, CROCC2, CSRP3,
CTAGE9, CTRB1, CTSE, CX3CL1, CXCR6, CYP2E1, CYP3A4, CYP4A22, DAPL1, DARS1, DDIAS, DHRS9, DNMT1, DPP6, EDAR, EPHA5, EPS8L3, FABP1, FAM177B, FAM90A11, FANCG, FGF7, FIBIN, FOXA2, G6PC1,
GCM1, GFRA3, GGT5, GH1, GJA3, GJD2, GLT1D1, GLYATL3, GOLGA6L4, GP1BB, GPR150, GRAP2, GREP1, GSDMC, GSG1L2, GSTT4, GTSF1, H2BW2, H3-3A, HBG2, HCCS, HPR, IFIT1B, IFITM1, IL5RA,
INSIG2, IRF7, ISLR, ITGA8, IYD, KLK2, KRT13, KRT78, LCNL1, LRP11, LST1, MANF, MARCOL, MEIG1, MEX3A, MFSD11, MGST2, MIOX, MNT, MRI1, MS4A13, MS4A15, MSX1, MTFR1, MUC5B,
MYADML2, MYBL1, MYEOV, MYO7A, MYOM3, NAA11, NANOS3, NLRP7, NME1, NOX4, NPIPB2, NRBP2, NRN1, NSRP1, NTRK2, NXPE4, OR2AJ1, OR56B2, OR9H1, OR9Q1, ORM1, ORM2, OTP, OVCH1, PATE2,
PCDHGA3, PCDHGA4, PDIA4, PITHD1, PIWIL1, PLA2G1B, PLA2G4E, PLG, POF1B, POLD2, POTEJ, PPP1R14B, PRPF38B, PRR15L, PSMD1, PSTPIP2, PTGIR, PTP4A1, PTP4A3, PYCR1, QARS1, QSOX1, R3HDML, RASGRF1, RBM39,
RELN, RGPD3, RNPS1, RSPH6A, SAP30BP, SCN2B, SERINC4, SERPINA12, SF3A1, SFRP2, SH2D1A, SHB, SIAH3, SIDT1, SIGLEC15, SLC17A6, SLC18A3, SLC22A13, SLC22A8, SLC35G5, SMIM5, SNCG, SNX6, SOX3, SPAG6,
SPAM1, SPARC, SPATA22, SPDYE6, SPEGNB, SPI1, STX11, SULT1A4, TACSTD2, TAF4B, TAL2, TG, TGM3, TMEM151A, TMEM212, TMEM273, TP53RK, TPPP3, TREM2, TRIAP1, TRIM60, TRPM8, TTLL3, UPK2, USP45,
VSNL1, WNT11, YTHDF3, ZAR1, ZG16B, ZNF132, ZNF705A, ZNF705D, ZSWIM2
